Organism: Homo sapiens
Source: Harmonizome dataset LINCS L1000 CMAP Chemical Perturbation Consensus Signatures
Set type: small molecule perturbation
Association: gene-small molecule associations by differential expression of gene following small molecule perturbation
Measurement: gene expression by L1000 assay

Increased expression (2):
AKAP12, EDN1

Decreased expression (10):
- XPO7 (exportin 7)
- TIMM17B (translocase of inner mitochondrial membrane 17B)
- CD40 (CD40 molecule)
- WDR26 (WD repeat domain 26)
- PQBP1 (polyglutamine binding protein 1)
- NIT1 (nitrilase 1)
- TNFRSF1A (TNF receptor superfamily member 1A)
- CLTA (clathrin light chain A)
- GPKOW (G-patch domain and KOW motifs)
- BTRC (beta-transducin repeat containing E3 ubiquitin protein ligase)

Set: IND-24
